# Cell-essential genes from a targeted transcription factor screen in A-549

Organism: Homo sapiens
Source: BioGRID ORCS
Library: CRISPRn Targeted Transcription Factor Domain Library (Vakoc, 2018) (CRISPRn, knockout, Cas9)
Format: Pool, negative selection
Genes scored: 1427
Analysis: Log2 Fold Change (L2FC)
Hit criterion: Score.1 (CRISPR Score (CS)) < -1.5
Study: Tarumoto Y (2018), PMID 29526696

this is not a genome-wide screen; the authors screened a targeted transcription factor domain library in AML versus non-AML cells

Hits (124):
- TTF1 (transcription termination factor 1): CRISPR Score (CS) -8.67
- SRF (serum response factor): CRISPR Score (CS) -7.66
- HNF1B (HNF1 homeobox B): CRISPR Score (CS) -7.42
- MYC (MYC proto-oncogene, bHLH transcription factor): CRISPR Score (CS) -7.42
- MAX (MYC associated transcriptional regulator X): CRISPR Score (CS) -7.26
- TERF2 (telomeric repeat binding factor 2): CRISPR Score (CS) -7.06
- SNAPC4 (small nuclear RNA activating complex polypeptide 4): CRISPR Score (CS) -6.97
- ZNF143 (zinc finger protein 143): CRISPR Score (CS) -6.86
- THAP1 (THAP domain containing 1): CRISPR Score (CS) -6.85
- ATF4 (activating transcription factor 4): CRISPR Score (CS) -6.72
- YY1 (YY1 transcription factor): CRISPR Score (CS) -6.32
- HINFP (histone H4 transcription factor): CRISPR Score (CS) -6.13
- NRF1 (nuclear respiratory factor 1): CRISPR Score (CS) -6.12
- HSF1 (heat shock transcription factor 1): CRISPR Score (CS) -6.1
- ZNF335 (zinc finger protein 335): CRISPR Score (CS) -6.01
- CDC5L (cell division cycle 5 like): CRISPR Score (CS) -5.98
- NFYA (nuclear transcription factor Y subunit alpha): CRISPR Score (CS) -5.89
- ZPR1 (ZPR1 zinc finger): CRISPR Score (CS) -5.89
- CEBPZ (CCAAT enhancer binding protein zeta): CRISPR Score (CS) -5.73
- ZNF207 (zinc finger protein 207): CRISPR Score (CS) -5.7
- ZZZ3 (zinc finger ZZ-type containing 3): CRISPR Score (CS) -5.49
- CTCF (CCCTC-binding factor): CRISPR Score (CS) -5.45
- UBTF (upstream binding transcription factor): CRISPR Score (CS) -5.32
- ZBTB17 (zinc finger and BTB domain containing 17): CRISPR Score (CS) -5.31
- NFE2L2 (NFE2 like bZIP transcription factor 2): CRISPR Score (CS) -5.23
- POU2F1 (POU class 2 homeobox 1): CRISPR Score (CS) -4.69
- YBX1 (Y-box binding protein 1): CRISPR Score (CS) -4.68
- GABPA (GA binding protein transcription factor subunit alpha): CRISPR Score (CS) -4.4
- NFYC (nuclear transcription factor Y subunit gamma): CRISPR Score (CS) -4.25
- FOXD4L6 (forkhead box D4 like 6): CRISPR Score (CS) -4.22
- FOXD4L1 (forkhead box D4 like 1): CRISPR Score (CS) -3.88
- ZNF813 (zinc finger protein 813): CRISPR Score (CS) -3.55
- DUXA (double homeobox A): CRISPR Score (CS) -3.47
- ZNF574 (zinc finger protein 574): CRISPR Score (CS) -3.41
- THAP12 (THAP domain containing 12): CRISPR Score (CS) -3.33
- DNAJC2 (DnaJ heat shock protein family (Hsp40) member C2): CRISPR Score (CS) -3.32
- ZNF407 (zinc finger protein 407): CRISPR Score (CS) -3.2
- ZBTB11 (zinc finger and BTB domain containing 11): CRISPR Score (CS) -3.18
- ZNF236 (zinc finger protein 236): CRISPR Score (CS) -3.16
- POU2F2 (POU class 2 homeobox 2): CRISPR Score (CS) -3.09
- ARNT (aryl hydrocarbon receptor nuclear translocator): CRISPR Score (CS) -3.06
- ISL2 (ISL LIM homeobox 2): CRISPR Score (CS) -2.92
- NFYB (nuclear transcription factor Y subunit beta): CRISPR Score (CS) -2.89
- THAP11 (THAP domain containing 11): CRISPR Score (CS) -2.88
- FOXA2 (forkhead box A2): CRISPR Score (CS) -2.82
- FOXD4L5 (forkhead box D4 like 5): CRISPR Score (CS) -2.8
- MZF1 (myeloid zinc finger 1): CRISPR Score (CS) -2.77
- CEBPA (CCAAT enhancer binding protein alpha): CRISPR Score (CS) -2.75
- GTF3A (general transcription factor IIIA): CRISPR Score (CS) -2.74
- TBX2 (T-box transcription factor 2): CRISPR Score (CS) -2.73
- ZNF648 (zinc finger protein 648): CRISPR Score (CS) -2.69
- HOXA7 (homeobox A7): CRISPR Score (CS) -2.65
- CEBPG (CCAAT enhancer binding protein gamma): CRISPR Score (CS) -2.58
- ZNF526 (zinc finger protein 526): CRISPR Score (CS) -2.57
- PIAS1 (protein inhibitor of activated STAT 1): CRISPR Score (CS) -2.56
- FOXD4 (forkhead box D4): CRISPR Score (CS) -2.5
- FOXD1 (forkhead box D1): CRISPR Score (CS) -2.49
- CEBPD (CCAAT enhancer binding protein delta): CRISPR Score (CS) -2.44
- TCF7L1 (transcription factor 7 like 1): CRISPR Score (CS) -2.42
- SCX (scleraxis bHLH transcription factor): CRISPR Score (CS) -2.4
- ZNF302 (zinc finger protein 302): CRISPR Score (CS) -2.31
- SPIC (Spi-C transcription factor): CRISPR Score (CS) -2.27
- TFDP1 (transcription factor Dp-1): CRISPR Score (CS) -2.27
- SCRT1 (scratch family transcriptional repressor 1): CRISPR Score (CS) -2.25
- CEBPE (CCAAT enhancer binding protein epsilon): CRISPR Score (CS) -2.19
- HMGB3 (high mobility group box 3): CRISPR Score (CS) -2.18
- SP1 (Sp1 transcription factor): CRISPR Score (CS) -2.16
- BCL11A (BCL11 transcription factor A): CRISPR Score (CS) -2.14
- CREB3L4 (cAMP responsive element binding protein 3 like 4): CRISPR Score (CS) -2.13
- FOXG1 (forkhead box G1): CRISPR Score (CS) -2.13
- MEIS3 (Meis homeobox 3): CRISPR Score (CS) -2.11
- MTA1 (metastasis associated 1): CRISPR Score (CS) -2.11
- ZNF550 (zinc finger protein 550): CRISPR Score (CS) -2.11
- TERF1 (telomeric repeat binding factor 1): CRISPR Score (CS) -2.09
- ATF5 (activating transcription factor 5): CRISPR Score (CS) -2.04
- HMGB1 (high mobility group box 1): CRISPR Score (CS) -2.02
- TFAM (transcription factor A, mitochondrial): CRISPR Score (CS) -2.01
- VEZF1 (vascular endothelial zinc finger 1): CRISPR Score (CS) -1.99
- NFKB2 (nuclear factor kappa B subunit 2): CRISPR Score (CS) -1.98
- TGIF1 (TGFB induced factor homeobox 1): CRISPR Score (CS) -1.97
- HOXB13 (homeobox B13): CRISPR Score (CS) -1.96
- SMARCE1 (SWI/SNF related BAF chromatin remodeling complex subunit E1): CRISPR Score (CS) -1.95
- PRDM9 (PR/SET domain 9): CRISPR Score (CS) -1.94
- E2F3 (E2F transcription factor 3): CRISPR Score (CS) -1.92
- CUX1 (cut like homeobox 1): CRISPR Score (CS) -1.92
- OVOL3 (ovo like zinc finger 3): CRISPR Score (CS) -1.87
- ZNF467 (zinc finger protein 467): CRISPR Score (CS) -1.85
- ZSCAN5A (zinc finger and SCAN domain containing 5A): CRISPR Score (CS) -1.83
- MTA3 (metastasis associated 1 family member 3): CRISPR Score (CS) -1.8
- ZNF34 (zinc finger protein 34): CRISPR Score (CS) -1.8
- KLF13 (KLF transcription factor 13): CRISPR Score (CS) -1.8
- FOXN4 (forkhead box N4): CRISPR Score (CS) -1.79
- ZNF8 (zinc finger protein 8): CRISPR Score (CS) -1.79
- ZNF410 (zinc finger protein 410): CRISPR Score (CS) -1.76
- ZNF322 (zinc finger protein 322): CRISPR Score (CS) -1.75
- ZBTB7B (zinc finger and BTB domain containing 7B): CRISPR Score (CS) -1.75
- ZNF777 (zinc finger protein 777): CRISPR Score (CS) -1.75
- PKNOX1 (PBX/knotted 1 homeobox 1): CRISPR Score (CS) -1.74
- ZNF286A (zinc finger protein 286A): CRISPR Score (CS) -1.74
- ZNF628 (zinc finger protein 628): CRISPR Score (CS) -1.71
- HOXB4 (homeobox B4): CRISPR Score (CS) -1.71
- FOXP4 (forkhead box P4): CRISPR Score (CS) -1.69
- HOXB2 (homeobox B2): CRISPR Score (CS) -1.69
- IKZF2 (IKAROS family zinc finger 2): CRISPR Score (CS) -1.68
- DMBX1 (diencephalon/mesencephalon homeobox 1): CRISPR Score (CS) -1.68
- NOBOX (NOBOX oogenesis homeobox): CRISPR Score (CS) -1.68
- KLF14 (KLF transcription factor 14): CRISPR Score (CS) -1.67
- CRX (cone-rod homeobox): CRISPR Score (CS) -1.66
- ZNF319 (zinc finger protein 319): CRISPR Score (CS) -1.66
- ID1 (inhibitor of DNA binding 1): CRISPR Score (CS) -1.66
- KLF16 (KLF transcription factor 16): CRISPR Score (CS) -1.64
- RFX5 (regulatory factor X5): CRISPR Score (CS) -1.64
- NHLH1 (nescient helix-loop-helix 1): CRISPR Score (CS) -1.64
- TCF23 (transcription factor 23): CRISPR Score (CS) -1.61
- HSF4 (heat shock transcription factor 4): CRISPR Score (CS) -1.58
- HOXB5 (homeobox B5): CRISPR Score (CS) -1.58
- HES7 (hes family bHLH transcription factor 7): CRISPR Score (CS) -1.57
- ZSCAN2 (zinc finger and SCAN domain containing 2): CRISPR Score (CS) -1.55
- MYRF (myelin regulatory factor): CRISPR Score (CS) -1.55
- NOTO (notochord homeobox): CRISPR Score (CS) -1.54
- NR2E3 (nuclear receptor subfamily 2 group E member 3): CRISPR Score (CS) -1.54
- POU5F1 (POU class 5 homeobox 1): CRISPR Score (CS) -1.52
- ZBED1 (zinc finger BED-type containing 1): CRISPR Score (CS) -1.52
- ZNF114 (zinc finger protein 114): CRISPR Score (CS) -1.52

Cells: A-549 (Lung Cancer Cell Line)
Setup: Timecourse, 12 Doublings
Phenotype: cell proliferation
